Organism: Mus musculus
Source: Enrichr library TF-LOF Expression from GEO
Set type: genes differentially expressed after knockdown, knockout, mutation or overexpression of the named gene
Resource: http://www.ncbi.nlm.nih.gov/geo/

Up-regulated or higher (649):
Atp10a, Mrpl48, Cmas, Or5p6, Mapk13, Rbx1, Serpinb1a, Zdhhc17, Eif2d, Commd1, Tmem63a, Cnga4, Chd6, Cdc27, Rdh14, Zfp329, Dclre1b, Magoh, Nr1h2, Ltv1, Dgkd, Scamp1, Inhba, Asnsd1, Atp8a1,
Entpd5, Ptprf, Lars1, Yeats4, Prom1, Rpl31, Nmd3, Samd3, Tagap, Otud7b, Atp5po, Tfdp1, Dgcr6, Reck, Zfp91, Vti1b, Bace1, Triobp, Pop5, Foxj3, Brix1, Actr10, Pfn1, Gpc1, Clcn3, Pcsk4,
Septin6, Pcmt1, Vps13b, Agps, TCTE3, Rhou, Terf1, Rmp24, Tceal8, Olfml2b, Emc1, Ica1, Tbcb, Kcnk1, Sort1, Rps13, Clec5a, Med8, Kif3a, Mospd1, Gmpr2, Trak2, Rnf14, Ccl25, Me2,
Pigk, Trappc6b, Tmem126a, 0610030E20Rik, Mrgprg, Zswim1, Foxk2, Sla2, Pdzd11, Hipk2, Ear12, Wdr6, Or2aj5, Ranbp6, Mrpl47, Ppp2r5c, Crybg2, Defb40, Sp140, Arhgef9, Atp2a2, Naxe, Iqgap2, Gm10643, Wls,
Zfp428, Apmap, Puf60, Noct, Thyn1, Cd63, Cacna1d, Rptor, Usp39, Sass6, Mpnd, Tmem209, Pitx2, Tbc1d22b, Guf1, Snx17, Bckdk, Cpped1, Gtf2e2, Hsd17b8, Gca, Vcl, Snapin, Flvcr2, Ets1,
Prkd3, Bin1, Ssna1, Mthfsd, Chil3, Mlf2, Dcp1a, Emp3, Med22, Cnn2, Tmem60, Ap5b1, Zdhhc6, Col8a2, Ndufa10, Nras, Msh3, Znhit3, Rasa2, Galns, Atrip, Ppp5c, Srpk2, Guk1, Tecr,
Wnt16, Elp5, Pgk1, Gpi1, Rbbp9, Tnpo2, Mlst8, Ywhaz, Irgq, Mrpl27, Zfp429, Atrn, Gba1, Skic8, Rbbp7, Nqo2, Ttc33, Or4b12, Or8u10, Zfp326, Qars1, Tmem216, Ncam1, Anxa3, Irag2,
Srsf1, Map2k6, Tmem138, Lig3, Pnpla8, Zfp987, Aifm2, Cpne2, Adat2, Osbpl8, Svep1, Nudt2, Nasp, Gsdmc2, Kctd9, Fbxw10, Parva, Flot2, Psmb6, Ctso, Brd3, Zcchc14, Entrep3, Lmo4, Med24,
Mboat4, Ankrd33b, Prr12, Erln, Bcl2, Lima1, Srsf5, Zbtb22, Dynll1, Gnptg, Cc2d2a, Pex3, Gli3, Cyp2b19, Or10aa1, Metap1, Med16, Atg101, Dolpp1, Fbxo10, Tab1, Rida, 4930487H11Rik, Usp38, Ift52,
Fars2, Sack1d, Plxnd1, Vwa8, Acad8, Ndufa5, Id2, Lhfpl2, Mboat2, Sh2b1, Carmil2, Ntn3, Ube2f, Bcl2l15, Gas7, Itgb2l, Slc23a2, Gnpda2, Acbd6, Prickle3, Snx11, Sema6a, Paox, Cldn15, Dnajc12,
Drg2, Lman2l, Klhl6, Cnot7, Rabif, Naa38, Rps6ka1, Ino80c, Gmppa, Ndufc2, BC004004, Slc39a11, Cyfip2, Rab24, Msrb2, Abhd10, Smc4, Dcun1d5, Lrrfip2, Golim4, Ggnbp2, BC056474, Clca4a, Adgrg3, Tspan32,
Frg1, Gfpt1, Dhdds, Dynlt3, Ing5, Tbcel, Or52s19, 2310075K07Rik, Crem, Mus81, Ap2m1, Or4k5, Zmpste24, Nhsl2, Septin5, Kcnab2, Adam22, Zdhhc16, Tnfsf13b, 1810055G02Rik, Tmem88, Chd9, Gsdmc3, Lyz2, Pigu,
Acadm, Podnl1, Washc3, Nceh1, Sh3kbp1, Eif2b5, Nup50, Riok1, Zfp692, Hsp90ab1, Tmem200b, Zfp707, Kmt5a, Ndufa9, Relch, Zfp872, Mtmr1, Reps1, Fam117a, Lta4h, Mdn1, Keap1, Nhlrc2, Sptlc1, Hyal4,
Ndufs4, Chil4, Use1, Idh1, Atp2a3, Zfp382, Psmb7, Rabl6, Ap2a2, Tmem9b, Nptxr, Klf5, A830080H07Rik, Fer, Ado, Akap11, Btbd6, Nt5c2, Sco1, Casz1, Mrps31, Mid1, Srp9, Pop4, Ndufv3,
Gramd1a, Faap24, Gapt, Hmgn2, Trappc3, Tnk2, Fam117b, Inf2, Inpp1, Gcn1, Wwp2, Stradb, Nup37, Agtrap, Chdh, Ppm1a, Wdr41, Wipi1, Ralbp1, Bcl2l13, Slc35b4, Vpreb1a, Gipc1, Trappc10, Syt6,
Upf3a, Gm9996, Ncbp1, Hsd17b10, Ccng1, Zfp786, Uqcr10, Mfn2, Plod3, Usp46, Pik3cb, Pycard, Smarcal1, As3mt, Clec4b1, Ltf, Uba52, Mipep, Zfp935, Ntpcr, Nsd1, Cep89, Hint2, Vxn, Plscr1,
Lbp, Mgst2, Scamp2, Psmc1, Adcy1, Nme6, Ints12, Thap11, Bscl2, Tmem167, Tgoln2, Mterf3, Mmgt2, Cbl, Fahd2a, Ywhab, Srrm2, Pex2, Scp2, Rpgrip1l, Ffar2, Orm1, Cracr2a, 2900092C05Rik, Myc,
Lin28a, Timm44, Ddx59, Rab28, Flna, Nap1l4, Ak2, Etfa, Prkacb, Actr3, Ankrd28, Tor1aip2, Wwp1, Uqcrb, Vps37b, Mafg, Gtf3c4, Agl, Mrpl58, Ndufc1, Trim33, Nsdhl, Septin7, Tes, Ndufa11,
Zbtb35, Ceacam2, Rab3d, Ncoa4, Zfp703, Nat2, Tbca, Dis3l2, Eif4g2, Plec, Klhl17, Ear2, Tubgcp4, Mn1, Klrk1, Ppp3r1, Tmx3, Agfg2, Adpgk, Gpr84, Rbm17, Pabir2, Ilk, Cyp2a5, Dapk1,
Acsf3, Ints4, Ercc4, Serhl, Dcaf10, Poldip2, Kdsr, BC046404, Aoah, Wnk1, Yod1, Tsc2, Mcee, Mpl, Cd81, Cacna2d2, Tkfc, Magea13, G6pdx, Med23, Mtch2, Eif3h, Tnnt1, Ndufs6, Fntb,
C1qtnf12, Dhx35, Trappc2l, Nol4l, Creb3l1, Mbd1, Ivns1abp, Pex19, Acot1, C1rl, Enpp5, Mettl26, Nr2c2, Cdr2, Hsd11b1, Slc52a2, Dstn, Coa3, Acly, Usp33, Wapl, Ndufb8, Klhdc10, Or5b101, Snx12,
Mrps18c, Aldh2, Dele1, Nherf2, Cnpy3, Pgm2, Jag1, Hvcn1, Dync1i2, Trp63, Ppm1m, Ccnd3, Timm21, Strip1, Cebpe, Degs1, Mcph1, Smim14, 4930523C07Rik, Cradd, Sec22c, Cd177, Penk, Tpm3, Nup58,
Slmap, Or51ah3, Mrps10, Tmem181a, Psmb4, Mnat1, Rsl24d1, Odf2, Cd164, Cycs, Syne1, Dnajc19, Plin3, Fam107b, Chd1l, Psmd6, Ikzf1, Cox7c, Dars1, Ankrd27, Kctd20, Psg29, Nisch, Gapvd1, Agap1,
Lmo2, Trappc4, Plrg1, Esrp2, Unc45b, Tarbp2, Nxn, Sptbn1, Cacfd1, Paqr7, Nr3c1, Ier3ip1, Cmpk1, Cdk19, Parp11, Arln, Celf4, Pclo, Vma21, Abhd5, Dnajc25, Hjurp, Cldn1, Glrx, Rasal3,
Nos3, Samd10, Apold1, Rbm33, Nudt7, Ubash3a, Tsr3, Aurkaip1, Riox1, Riox2, Fcgr2b, Tank, Cept1, B3galt4, Ech1, H2az1, Spdye4a, Fxn, Slc6a12, Anxa1, Rars1, Gp9, Pdzd8, Arhgef25, Shmt1,
Or4d6, F5, Zc3hc1, Actn1, Ngp, P2rx1, Mtrf1, Arid5b, Ltb4r2, Gnb5, Rps27a, Mrpl55, Tsr1, Tmem205, Aggf1, Entpd4, Mms19, Gphn, Kctd7, Spg21, Arhgdib, Ccdc167, Ppp1r35

Down-regulated or lower (899):
Akr1b7, Tut1, Tardbp, Smpd4, Ring1, Fam50a, Ifit3, Epb41l2, Saxo6, Pdk1, Hltf, Gabrb3, Timm10b, AA960436, Pik3r5, Gria1, Nudt18, Ppt1, Serinc5, Bzw2, Trim30a, Snap23, Snx25, Vezf1, Aldh18a1,
Trim33, Samsn1, Tubb6, Defb2, Aftph, Tbc1d15, Ifitm1, 5830407E08Rik, Prl3d3, Bmf, Cd151, Defa-rs10, Rusc2, Als2, Slc12a2, Elac1, Zmiz1, Rbpms, Ccl9, Glrx2, Map3k1, Prpsap1, Bcl2a1c, Nav1, Ttc39b,
Itgb7, BC005537, Rab43, Sec62, AI413582, Tpd52, Mtap, Ipo4, Cd300ld, Camkk2, H2bc13, Cadm1, Pla2g7, Ric1, N4bp1, Tmbim1, Rps9, Srr, Epb41l3, P2ry13, Cpd, Sipa1l3, Cd163, Qtgal, Zcchc24,
Ubap1l, Bid, Rc3h2, Arnt, Stk35, Slc8a1, Arf2, Mcl1, Nuak2, Rnf11, Lgals3bp, 2900003A17Rik, Cdc42bpb, Ramp2, Rdh9, Cyrib, Slamf9, Nsd3, Nae1, Lpl, Ssu2, Itga9, Rtn4ip1, Lgals2, Lcp2,
Cbr1, Nit2, Pld4, Otulin, Igtp, Slco3a1, F12, Scarb2, Tapbpl, Crk, Rnase4, Ccr3, Timcc, Hspa1a, Rab11fip5, Retreg2, Fyb1, Serac1, Amz1, Gm8213, Cask, Ceacam14, Lpcat2, Mob3c, Zfp566,
Fxyd5, Plekhm3, Trps1, Chrna3, Clpb, Tmem50b, Selplg, Plxnb2, Plpp3, Smarcc2, Acss1, Clock, Tnrc6c, Ddx6, Fosl2, Oasl2, Anxa2, Epas1, Agap3, Cnst, Ing3, Cdk20, Slc1a3, Tnfrsf18, Cxcr1,
Rasgrp4, Acot7, Tex14, Gna11, Maged1, Bmpr1a, Dcun1d4, Mylk, Dnaaf3, Calhm6, Rgs2, Nxpe4, Dpep2, Thap3, Utp6, Xpr1, Tnni2, Foxq1, Camk1d, Klhl2, B9d2, Zfp36l1, Foxp1, Ythdf3, Zrsr2-ps1,
Klra2, Bbx, Ly6e, Slc40a1, Celf2, Luzp1, Dach1, Krt80, Coq10b, Egln3, Vsig10l, Or4c29, Ern1, Batf3, Scnm1, Ppargc1a, H2bc9, Rtp4, H2bc15, Dock4, Ltap1, Letm2, C87499, Ugt1a6a, Tceanc2,
Spire2, Slc45a4, Pi4ka, Cd86, Gpr137b, Ext1, Thbd, Sly, Tmem164, Gtpbp6, Tm9sf4, C2, Dyrk2, Dnase1l3, Tsc22d4, Eps8l1, Trim30d, Gnmt, LOC432459, Fhod1, Lgmn, C6, Tmem184b, Creg1, Slc2a6,
Ppp1r2, Stk17b, Slc44a1, Stard9, Jak1, Tmem51, Khk, H1f4, Map7d1, Ramac, Inava, Ptpre, Ost4, Mroh1, Itih2, Bcr, Ttc7, Dusp7, Dusp16, Nkx2-1, Jak2, Igfbp6, Ube2o, Preb, Cfap298,
Itgb5, Trmt1l, BC094916, Tnfsf14, Tmem109, Bcl2a1d, Tasl, Cwf19l2, Dusp3, Trim37, Leprot, Abhd4, Hectd4, Rras, Epor, Ttll11, 3830612M24, Ppard, Ncoa2, Casc3, 2810455B08Rik, Apom, Dguok, Snap29, Bahd1,
Eno3, Zeb2, Pparg, 9630025H16Rik, Crip2, Rfx3, Rgl1, Zfp809, Ptpro, Nubp2, Ppp1r13b, Dcaf5, Csf3r, Trpc1, Tbx6, Rcan1, Mfap3, H2bc14, Zfp53, Rabep2, Tsc22d3, Fam217b, Birc2, D4Ertd681e, Hoxc8,
Tmem70, Epha6, Dtd1, Tmem156, Lnpep, Etv5, E230029C05Rik, Selenom, Pip4k2a, Cyb5r3, Snora70, Klhdc2, Nfatc1, Cox6b2, Jaml, Vmp1, Sugt1, Ptpn6, Cass4, Aif1, Cdk14, Clec7a, Irak1, Phf11d, Pygl,
Tubb1, Nfib, Fndc3b, Csf1r, Abcg1, Gm8615, Sar1b, Csrnp2, Ccnd2, Arhgap15, Cenpv, Bphl, Ccdc97, Draxin, Retreg3, Hip1, Mip, Or5p66, Stab2, Aagab, Napg, Sirpb1a, Dnajc28, Gk, Gtf3c6,
Sema4a, 6330407A03Rik, Tnfrsf1b, Snrk, Fam187b, Capn8, H2bc7, Bbc3, Tpm4, Pgcka1, Adgre1, Arl4c, Taco1, Chsy1, Psmb9, Cdk2ap2, Setd7, Zfp943, 1810009N02Rik, Inppl1, Pdcd2l, Usp7, Chac1, P4ha1, Cbfa2t3,
Dctn3, Hbb-b1, Gss, Tctn3, Gzmm, Camkk1, Sap130, Sema6b, Igsf10, Cd274, Abcc3, Kcns1, Ace, Lpar6, Zbtb39, Trp53i11, Vipas39, Kcnh7, Serpina3g, Lag3, Arid5a, Chst11, Ubtf, Creb5, Slc14a1,
Tmem268, Errfi1, Bcl2l11, Cmip, GM19831, Clec4d, Clec4n, Scnn1a, Gm5796, Zfp799, Peli1, Afdn, Msn, Cela2a, Babam2, Tbc1d10c, C1qb, Samhd1, Lpin2, Zbed6, Ppp1r16a, Sec23b, Tfeb, Zfp84, Zfp597,
Gngt2, Irf5, Gcnt1, Il18, Irf2bpl, Cand1, Fam220a, Mims2, Rnase6, 4732465J04Rik, Zfp87, Cuta, Pou2f2, Il10rb, Ankrd37, Fgr, H2bc4, Trim14, 4930581F22Rik, Trappc9, Alox12, Pfkfb4, Nicn1, Brk1, Vmn1r11,
Git2, Gpn3, Hectd1, Slc61a1, Cul4b, Emilin2, Fem1c, Tmem19, Pus7l, Polr1f, Tmem14c, Slc16a10, Herc4, Srgn, Myoc, Btnl2, Cdc37l1, Fbxo42, Cd300a, Tas2r126, Cytip, Fgl2, Tgm1, Stk40, 1700102P08Rik,
Dnaaf1, Iqsec1, Cyth4, Rgs3, Coa5, H2bc6, Dmtn, Llgl2, Kmt2e, Ifi30, Lhcgr, Irf2bp2, Rassf1, Hes1, Cbx7, Klhl24, Map2k3, Gsg1, Cyria, Rela, Scimp, Atg4d, Tor3a, Tektip1, Clec4a3,
Sfxn5, Ambp, Smco3, Rai1, Arhgap18, Slc35a5, Ppp2r2c, Adh7, Bcl2a1b, 4930599N23Rik, Kras, Fut4, Scyl3, Tnip2, Efcab5, Tal1, Cxcr3, Rangrf, Gbp3, Siah1a, Tlr4, Ahcyl2, Vopp1, Smagp, Naprt,
Zbtb7a, Zfp52, Perm1, Gpr35, Ankrd11, Il13ra1, 4930405J17Rik, Slc46a3, Asb2, Timm9, Lrrc1, Cebpb, Nr1h3, Arhgap26, Tbl1xr1, P2ry6, Grm1, Hmox1, Sertad3, Ing4, Wwox, St7l, Bloc1s2, C130045I22Rik, Pars2,
Nab1, Ulk2, Fcna, Tmem94, Nemf, Gbp2, Dnajc6, Slc35e3, Dars1, Mblac2, Ergic1, Megf8, Pnpla2, Vstm4, Mknk2, Gch1, Oxsr1, Piwil2, Fcgr1, Faap100, Ccl6, Marcksl1, Ctsc, 4933412E12Rik, Cic,
Gm5150, Slc37a2, Adgre5, Mtnap1, Clec4a4, Chn2, Pik3r2, Trim9, Cbr3, Egflam, Il1rap, Zfp608, Isg20, Pim1, Cd244a, Itgad, Msi2, Vmn1r236, Wdr33, Lpxn, Igf1, Abi3, Cryab, Ralgapa1, AI467606,
Cep120, Gnat3, Spic, Havcr2, Fam120b, Pknox2, Abca15, H1f6, Slc39a13, Gm2824, Sc5d, Soat2, Pdgfb, Efna4, Trappc12, Dlx2, Mtmr10, Herc1, Myo6, Garin1b, Tmem135, Mef2a, Cdc42ep4, Irgm1, Tslrn1,
Oasl1, Tulp4, Maf, Relb, Gm12689, Vav2, Cdipt, Inpp5k, Zfp532, C130050O18Rik, Slco2b1, Tmem176b, Cltb, N4bp3, Aqp5, Sec14l1, H1f2, Wfdc17, Atg3, Cep170, Sesn1, Clk2, Cxcl12, Timm17b, Sntb2,
Fbxo31, Tpbgl, Zfp119a, Cyp4f16, Cyth3, A130001G05Rik, St3gal4, Picalm, Tmem72, Casp4, Prkch, Mylpf, Sdcbp, Atf7ip, Nipbl, Prr14l, Styxl1, Mccc1os, Sgms1, Asb13, Chlsn, Prr5l, Actr3b, Stau1, Mpv17l2,
Kdm3a, Myd88, E330011M16Rik, Or11h23, Pttg1, Mbp, P2ry14, Amy2a5, Mbnl2, Klf3, Mfap1b, C230096K16Rik, Pthlh, Syt11, Exd2, Atg12, Plekhb2, Slc27a2, Polr2c, Ccnt2, Fahd1, Swt1, Ctsz, Ms4a6d, Hpgd,
Rufy4, Soat1, Fhdc1, Ptgis, Parp14, Ms4a7, Ndrg1, Naga, Pid1, Aim2, Tmem106a, Trim72, Slc15a4, Gpt2, Pla1a, H2-K1, Pik3r1, Stk38l, Or12j5, Gpcpd1, Mertk, Syn1, Cldn4, Pcdh15, Pithd1,
Spop, Swap70, Trim47, Sell, Pip4p1, Msl2, Pros1, St8sia4, Ildr1, Dbil5, Irgm2, Sirpa, Vtn, Lypd6b, BC018507, Pnrc2, Gda, Syap1, Kif21b, Smg1, Pkib, Rasa3, 4930442M18Rik, Fuca1, Spen,
Fcgrt, 5031439G07Rik, Pacsin2, Qtman, Metrnl, Krit1, Ahnak, H2bc22, Ifngr2, Yipf2, Prkce, Zdhhc14, Dnajc8, Mrc1, Mta3, Nme4, Dipk1a, Slc44a2, Csta3, Chst14, Abhd12, Csf1, Fam174c, Cib3, Hba-a1,
Midn, Edem2, Dck, Sbf2, LOC434317, Mier1, Mterf1a, Tgm2, Gpr146, Zswim7, Edn1, Man2b1, Mcfd2, Txnip, Stfa2l1, Simc1, Alcam, Avpi1, Gprin1, Fbxl14, Hgsnat, Gpx4, Cacna1f, Socs3, Aoc2,
Ptger2, Irf3, Syt7, Rbm47, Ywhag, Sod1, Dennd6a, Marcks, Bcl3, Ly86, Ttyh3, St3gal6, Cx3cr1, Yipf1, Rpl30, Clec4b1, Limk1, Axl, Rnf185, Exoc3l4, Adam17, Prepl, Sbno2, Peak1, Bcl2l2,
Pde4a, 2310010J17Rik, Rapgef1, Prxl2c, Pdxp, Sdc3, H2-Q8, Dennd4a, Ang, Erbin, Abca9, Naa30, Nrros, Aplp2, Snta1, Gse1, Tbxas1, Tpra1, Hnrnpc, Ndst2, Nupr1, Cpeb3, C1qc, Rab8a, Fau,
Elp1, Hmg20a, Irf1, Dennd10, D930007N19Rik, Calr4, Ryr1, Clec4a1, Arsb, Tgfbi, Slc36a3, Nxf1, Klk6, Med7, Brat1, Gcnt2, Smpdl3b, Gm2a, Hyal1, Ankrd66, Gbp7, Tcf20, Zfp710, Cc2d1a, Jade2,
Fbxl15, Atxn7l1, Tnfaip2, Nisch, Grk2, Xpo6, Tsga10, Dnd1, Ctsa, Lmna, Apoc1, Nlrc5, Pot1b, Zfp874b, Gm14525, Fhad1, Nlrp12, Sdf4, Itga5, Stox1, Dynlt2b, Cmbl, 2900011L18Rik, Slc39a4

Gene set: irf8 00000000 splenic cd11bplusgrdash1 hdash2b gen background lof mouse gpl6887 gse39228
Study: GSE39228
